CPC014 SKB 24H-et-004-10.0
Homo sapiens, Enrichr library LINCS L1000 Chem Pert

Set type: genes differentially expressed after treatment with a drug or compound
Resource: https://clue.io/

Up-regulated or higher (34):
- CSPG4 (chondroitin sulfate proteoglycan 4)
- CSHL1 (chorionic somatomammotropin hormone like 1)
- ATXN7L1 (ataxin 7 like 1)
- AP1S2 (adaptor related protein complex 1 subunit sigma 2)
- ARHGAP35 (Rho GTPase activating protein 35)
- DSG2 (desmoglein 2)
- EHD3 (EH domain containing 3)
- CIAO1 (cytosolic iron-sulfur assembly component 1)
- IGFBP1 (insulin like growth factor binding protein 1)
- IGFBP2 (insulin like growth factor binding protein 2)
- CREM (cAMP responsive element modulator)
- PNLIPRP2 (pancreatic lipase related protein 2 (gene/pseudogene))
- BABAM2 (BRISC and BRCA1 A complex member 2)
- FXYD5 (FXYD domain containing ion transport regulator 5)
- ASGR2 (asialoglycoprotein receptor 2)
- RARB (retinoic acid receptor beta)
- STAMBP (STAM binding protein)
- GULP1 (GULP PTB domain containing engulfment adaptor 1)
- HEMK1 (HemK methyltransferase 1, mitochondrial release factors N(5)-glutamine)
- FOXG1 (forkhead box G1)
- PMPCA (peptidase, mitochondrial processing subunit alpha)
- ZNHIT2 (zinc finger HIT-type containing 2)
- NR2F6 (nuclear receptor subfamily 2 group F member 6)
- RNF34 (ring finger protein 34)
- ANKRA2 (ankyrin repeat family A member 2)
- DDX23 (DEAD-box helicase 23)
- CXCL9 (C-X-C motif chemokine ligand 9)
- APRT (adenine phosphoribosyltransferase)
- ITGB3 (integrin subunit beta 3)
- CEBPE (CCAAT enhancer binding protein epsilon)
- ZSCAN2 (zinc finger and SCAN domain containing 2)
- PTK2B (protein tyrosine kinase 2 beta)
- FKBP1A (FKBP prolyl isomerase 1A)
- AKR1C1 (aldo-keto reductase family 1 member C1)

Down-regulated or lower (17):
- ARAP2 (ArfGAP with RhoGAP domain, ankyrin repeat and PH domain 2)
- CGA (glycoprotein hormones, alpha polypeptide)
- CHD3 (chromodomain helicase DNA binding protein 3)
- DSP (desmoplakin)
- ELK4 (ETS transcription factor ELK4)
- GAPDH (glyceraldehyde-3-phosphate dehydrogenase)
- ITGA4 (integrin subunit alpha 4)
- KBTBD2 (kelch repeat and BTB domain containing 2)
- KCNMA1 (potassium calcium-activated channel subfamily M alpha 1)
- MPZL1 (myelin protein zero like 1)
- MTF2 (metal response element binding transcription factor 2)
- NRXN2 (neurexin 2)
- PLXNB2 (plexin B2)
- PRKX (protein kinase cAMP-dependent X-linked catalytic subunit)
- PSMD10 (proteasome 26S subunit, non-ATPase 10)
- TOMM34 (translocase of outer mitochondrial membrane 34)
- ZNF821 (zinc finger protein 821)
